Organism: Homo sapiens
Source: Enrichr library LINCS L1000 Chem Pert Consensus Sigs
Set type: genes differentially expressed after treatment with a drug or compound
Resource: https://maayanlab.cloud/sigcom-lincs/#/Download

Up-regulated or higher (247):
ABCE1, ACTR2, ADA2, ADGRE1, AEBP1, ALB, ALDH1A1, ALG6, ALG8, ALOX5, ANGPT1, ANP32A, ANXA1, ARMC1, ASPM, ATAD2, ATR, ATXN10, AZGP1, BANF1, BCLAF1, BEX3, BIRC5, BNC2, BRCA1,
C7, CADM1, CALB1, CAPRIN1, CASD1, CAV1, CAV2, CBFB, CCNA2, CCNB1, CCND1, CD40, CD59, CD69, CDC6, CDK1, CDKN3, CENPF, CENPN, CEP55, CFH, CHL1, CITED2, CKS2, COA3,
COL1A2, COL2A1, COL3A1, COL4A3, COL6A3, COMMD10, CSTA, CUL1, CX3CR1, CXCL11, CXCL12, CXCL9, DHRS2, DLGAP5, DLK1, DNAJA1, DNAJC9, DPYD, DSE, DTL, DUSP2, DUT, EED, EIF5A, ELP5,
EREG, ERI2, F5, FAM111A, FAM216A, FASTKD1, FBN1, FBXO11, FEN1, FXYD5, FYB1, G0S2, GADD45B, GATA2, GCH1, GEMIN6, GIMAP6, GINS1, GLIPR1, HACD3, HLA-DPA1, HLA-DPB1, HLA-DQB1, HMGB2, HMMR,
HNRNPAB, HNRNPH3, HOXB6, HOXC6, HSPA8, IARS2, ID1, ID2, ID3, ID4, IFRD2, IKZF1, IPO5, ITGB1BP1, KCTD12, KIF11, KIF18B, KLHL9, KLK2, KRT15, KRT18, KRT7, LEF1, LEPR, LGR5,
LPAR6, LRRC15, LSM6, LTF, LUM, MAD2L1, MAP3K5, MCM10, MCM3, MDFIC, MEIS2, MET, MKI67, MNDA, MOCS2, MPO, MRPL12, MRPL17, MRPL20, MRPL23, MRPL3, MRPL42, MRPS12, MRPS28, MRTO4,
MSMB, MTREX, MYO5C, NAT10, NEFH, NEK2, NEK7, NETO2, NID2, NOC3L, NUP37, NUP50, NUSAP1, OBSL1, ODC1, OIP5, PARK7, PAWR, PBK, PDSS1, PEG10, PITRM1, PLS3, POLA2, POLE2,
POLR2L, PON2, PON3, PRKAR2B, PRKD1, RACGAP1, RAD51C, RAD54B, RANBP1, RBM14, RBP4, RCN1, RFC3, RFC5, RRM1, RRM2, RRP15, RRS1, S100A8, SELL, SEMA3C, SERPINE2, SET, SHCBP1, SHTN1,
SLC25A14, SLC25A46, SLC38A2, SLPI, SMAD1, SMARCA1, SMC2, SMCO4, SNAPC5, SNX7, SPC25, SPDL1, SPTSSA, SRM, SRSF1, SRSF7, STEAP1, TACSTD2, TARDBP, TARP, TCEAL2, TFDP1, TFPI2, THBS1, TMEM106B,
TMPO, TNFRSF11B, TNS3, TOP2A, TRA2B, TRMT13, TRMT5, TSPAN6, TSPYL5, UBE2C, UBE2E3, UGP2, USP1, WASHC4, WFDC2, XPO1, YKT6, YME1L1, ZBED5, ZBTB20, ZC3H13, ZWINT

Down-regulated or lower (246):
A2M, ABCG1, ABHD6, ACKR3, ACP5, ACTG2, ADAMTS5, ADCY9, AHCYL1, AKR1B10, AKR1C3, ALOX5AP, ANGPTL2, ANPEP, ANXA5, APOD, AQP1, ARHGEF2, ASAH1, ATF4, ATP2B1, BAALC, BCL3, BCL7A, BMP2,
BTG1, CAMLG, CBLB, CCNG2, CDKN1A, CEACAM5, CEACAM7, CHIC2, CLCA1, CLCA4, CLEC3B, CRABP2, CRK, CRYAB, CSNK1E, CTSE, CUEDC1, CXCL14, CXCL8, CYFIP2, DAXX, DCLK1, DDAH2, DDIT3, DENND2A,
DES, DIPK1A, DMBT1, DNAJB6, DRAM1, DUSP5, DYNC1H1, DYNC1LI2, DYRK3, ECM1, EEIG1, EGLN3, ENOPH1, EPHB3, EZR, FABP1, FABP3, FADS3, FAM50A, FBLN2, FBXL12, FCGBP, FEZ1, FHL1, FOXO4,
FTH1, FUCA1, GABARAPL1, GALC, GDF15, GNAS, GPNMB, GRB10, GREM1, GRIA2, GSN, GSTP1, HBEGF, HBP1, HERC5, HIP1R, HLA-B, HMOX1, HOPX, HOXD1, HSD17B2, HSPB8, IFI27, IFI44, IFI44L,
IFI6, IFIT1, IFIT3, IL17RB, IMPA2, INSIG1, IRF7, IRF9, ISG15, JMJD1C, JUND, KBTBD11, KCNJ15, KCNJ2, KDM3A, KLF13, KLF6, KLHL24, KRT20, LAMA3, LAMP3, LAMP5, LAP3, LEFTY1, LGALS1,
LGALS4, LMNA, LMO3, LRP4, MAB21L2, MACF1, MAOA, MAP1LC3B, MAP4K4, MAPKAPK2, MAST4, MBOAT7, MCAM, MED13, MGLL, MGST3, MICB, MKNK2, MKRN1, MUC2, MX1, MX2, MXI1, MYH11, NCAN,
NDRG1, NEU1, NFATC3, NFIL3, NOP53, NPC1, NTRK2, NUPR1, OLFM4, OSBPL1A, P2RX4, PANK3, PBLD, PDGFA, PDZK1, PFKL, PGF, PLA2G4C, PLAT, PLD3, PLPP3, PMP22, POLR1D, PROM1, PRUNE2,
PTN, PTPRD, PTPRE, RAB40B, RAB9A, RALGDS, RAMP1, RASSF2, RBCK1, RBPJ, RELB, RFTN1, RGS5, RIOK3, RNASE1, RNF19B, RPS6KA2, RRAD, RRAGC, RRAGD, RTN2, RYBP, S100A14, SASH1, SATB2,
SCGB2A2, SCPEP1, SELENBP1, SERPINI1, SIK1, SLC16A6, SLC24A3, SLC26A3, SLC6A8, SLC7A11, SMAD7, SOWAHC, SOX9, SPAG9, SPINK1, SPOCK1, SPON2, SPRY4, SQSTM1, STK26, STK38L, SYNM, TACC1, TENT5A, TFF3,
TGFBR3, TNFAIP6, TNIP1, TPPP3, TRIB3, TRIM8, TSPAN7, TXN, UBXN7, UGDH, VAT1, VEGFA, VEGFD, WASL, WIF1, WIPI1, YPEL5, YY1AP1, ZBTB43, ZEB2, ZMAT3

Set: Losartan
